CPC006 A549 6H-BRD-K86574132-48.0
Homo sapiens, Enrichr library LINCS L1000 Chem Pert

Set type: genes differentially expressed after treatment with a drug or compound
Resource: https://clue.io/

Up-regulated or higher (98):
- AAGAB (alpha and gamma adaptin binding protein)
- ABCC2 (ATP binding cassette subfamily C member 2)
- ADCY2 (adenylate cyclase 2)
- ADH5 (alcohol dehydrogenase 5 (class III), chi polypeptide)
- ANAPC5 (anaphase promoting complex subunit 5)
- ANKRD17 (ankyrin repeat domain 17)
- AOX1 (aldehyde oxidase 1)
- AP2S1 (adaptor related protein complex 2 subunit sigma 1)
- APBA1 (amyloid beta precursor protein binding family A member 1)
- APOOL (apolipoprotein O like)
- ARHGAP28 (Rho GTPase activating protein 28)
- ARHGAP35 (Rho GTPase activating protein 35)
- ARID5B (AT-rich interaction domain 5B)
- ARIH1 (ariadne RBR E3 ubiquitin protein ligase 1)
- ARMH3 (armadillo like helical domain containing 3)
- ASPN (asporin)
- ASRGL1 (asparaginase and isoaspartyl peptidase 1)
- ATP1A1 (ATPase Na+/K+ transporting subunit alpha 1)
- ATP1B2 (ATPase Na+/K+ transporting subunit beta 2)
- ATP2B1 (ATPase plasma membrane Ca2+ transporting 1)
- ATP2B3 (ATPase plasma membrane Ca2+ transporting 3)
- AURKA (aurora kinase A)
- BAP1 (BRCA1 associated deubiquitinase 1)
- BCL2 (BCL2 apoptosis regulator)
- BCLAF1 (BCL2 associated transcription factor 1)
- BEND5 (BEN domain containing 5)
- BMP10 (bone morphogenetic protein 10)
- BMP15 (bone morphogenetic protein 15)
- C11orf71 (chromosome 11 open reading frame 71)
- C1orf35 (chromosome 1 open reading frame 35)
- C2CD5 (C2 calcium dependent domain containing 5)
- C5 (complement C5)
- CA14 (carbonic anhydrase 14)
- CA4 (carbonic anhydrase 4)
- CACNG4 (calcium voltage-gated channel auxiliary subunit gamma 4)
- CACNG5 (calcium voltage-gated channel auxiliary subunit gamma 5)
- CAPN10 (calpain 10)
- CBLL1 (Cbl proto-oncogene like 1)
- CCDC59 (coiled-coil domain containing 59)
- CCL25 (C-C motif chemokine ligand 25)
- CCR1 (C-C motif chemokine receptor 1)
- CD33 (CD33 molecule)
- CDH3 (cadherin 3)
- CENPS (centromere protein S)
- CEP72 (centrosomal protein 72)
- CEP76 (centrosomal protein 76)
- CFAP410 (cilia and flagella associated protein 410)
- CHRNG (cholinergic receptor nicotinic gamma subunit)
- CLCNKB (chloride voltage-gated channel Kb)
- CLDN15 (claudin 15)
- COL8A2 (collagen type VIII alpha 2 chain)
- CPN2 (carboxypeptidase N subunit 2)
- CSNK2A1 (casein kinase 2 alpha 1)
- CYP2A7P1 (cytochrome P450 family 2 subfamily A member 7 pseudogene 1)
- CYP51A1 (cytochrome P450 family 51 subfamily A member 1)
- DMWD (DM1 locus, WD repeat containing)
- DR1 (down-regulator of transcription 1)
- EIF1AX (eukaryotic translation initiation factor 1A X-linked)
- EN1 (engrailed homeobox 1)
- EPOR (erythropoietin receptor)
- FAIM (Fas apoptotic inhibitory molecule)
- FAM149B1 (family with sequence similarity 149 member B1)
- FBXL12 (F-box and leucine rich repeat protein 12)
- GABRB3 (gamma-aminobutyric acid type A receptor subunit beta3)
- GLP2R (glucagon like peptide 2 receptor)
- GPD2 (glycerol-3-phosphate dehydrogenase 2)
- GULP1 (GULP PTB domain containing engulfment adaptor 1)
- GZMA (granzyme A)
- HACD3 (3-hydroxyacyl-CoA dehydratase 3)
- HDAC6 (histone deacetylase 6)
- HEY1 (hes related family bHLH transcription factor with YRPW motif 1)
- HNF4G (hepatocyte nuclear factor 4 gamma)
- HSD17B11 (hydroxysteroid 17-beta dehydrogenase 11)
- IRS4 (insulin receptor substrate 4)
- JUN (Jun proto-oncogene, AP-1 transcription factor subunit)
- KIRREL1 (kirre like nephrin family adhesion molecule 1)
- KRT10 (keratin 10)
- LINC03124 (long independently transcribed non-coding RNA 3124)
- MNAT1 (MNAT1 component of CDK activating kinase)
- NOS3 (nitric oxide synthase 3)
- NPY (neuropeptide Y)
- NR3C1 (nuclear receptor subfamily 3 group C member 1)
- PAIP1 (poly(A) binding protein interacting protein 1)
- PRCP (prolylcarboxypeptidase)
- PROS1 (protein S)
- SCYL3 (SCY1 like pseudokinase 3)
- SIRT3 (sirtuin 3)
- SLC14A2 (solute carrier family 14 member 2)
- SLC5A6 (solute carrier family 5 member 6)
- SNCA (synuclein alpha)
- ST6GAL1 (ST6 beta-galactoside alpha-2,6-sialyltransferase 1)
- STK10 (serine/threonine kinase 10)
- TCERG1 (transcription elongation regulator 1)
- TM4SF1 (transmembrane 4 L six family member 1)
- TRIM13 (tripartite motif containing 13)
- UBE2C (ubiquitin conjugating enzyme E2 C)
- UBQLN2 (ubiquilin 2)
- UTP14A (UTP14A small subunit processome component)

Down-regulated or lower (79):
HEBP1, PPIC, CNOT4, GYG2, PDIA5, DHPS, YRDC, ARMH3, CNOT8, TIMM22, PRKCI, APPBP2, KIAA0509, TUBB6, ADAMTS2, STAT3, KIR3DL1, NRAS, BCL6, P2RY14, GP2, PPWD1, DNAJB6, CCND3, NGRN,
WDTC1, FAM53B, IFI44L, COG7, ZNF862, ECPAS, IQCH, NRXN2, IDH3A, ZNF783, ZNHIT2, PPP1R7, CD55, ZNF274, ANK2, IFT81, COPZ1, AKR1C3, ASXL2, CD320, EED, DNAJC12, GAS7, P2RY2, CLEC1B,
TRIB1, CDC16, CNOT3, CHL1, ZNHIT6, ACAA2, ZNF821, CYB561, INVS, ESR1, CAPZA2, SINHCAF, GALE, RBCK1, ZNF83, PPID, FCER2, PTPN13, ADCK2, EGFR, NALF2, PPIB, PLEKHH3, NRIP3, CD86,
BTD, ALDH9A1, ALDOA, GABRR2
